# Hydroxyfasudil_SNU-423

Organism: Homo sapiens
Source: Harmonizome dataset Tahoe Therapeutics Tahoe 100M Perturbation Atlas
Set type: drug perturbation
Association: gene-drug perturbation associations by differential expression of gene following drug perturbation
Measurement: gene expression by RNA-seq

Hydroxyfasudil perturbation in SNU-423 cell line (Tahoe Therapeutics)

Increased expression (100):
- HSP90AB1 (heat shock protein 90 alpha family class B member 1)
- HSP90AA1 (heat shock protein 90 alpha family class A member 1)
- SOD2 (superoxide dismutase 2)
- NAMPT (nicotinamide phosphoribosyltransferase)
- FTH1 (ferritin heavy chain 1)
- NAV2 (neuron navigator 2)
- FNDC3B (fibronectin type III domain containing 3B)
- DCBLD2 (discoidin, CUB and LCCL domain containing 2)
- MYH9 (myosin heavy chain 9)
- CD44 (CD44 molecule (IN blood group))
- RPS12 (ribosomal protein S12)
- MSN (moesin)
- HSPA8 (heat shock protein family A (Hsp70) member 8)
- HSPA1A (heat shock protein family A (Hsp70) member 1A)
- MT2A (metallothionein 2A)
- SMAD3 (SMAD family member 3)
- RND3 (Rho family GTPase 3)
- KYNU (kynureninase)
- SQSTM1 (sequestosome 1)
- HSPH1 (heat shock protein family H (Hsp110) member 1)
- EEF2 (eukaryotic translation elongation factor 2)
- AKAP12 (A-kinase anchoring protein 12)
- VEGFA (vascular endothelial growth factor A)
- DNAJB1 (DnaJ heat shock protein family (Hsp40) member B1)
- RB1CC1 (RB1 inducible coiled-coil 1)
- GOLGB1 (golgin B1)
- HDAC9 (histone deacetylase 9)
- ENO1 (enolase 1)
- B2M (beta-2-microglobulin)
- RPL11 (ribosomal protein L11)
- JMJD1C (jumonji domain containing 1C)
- VCAN (versican)
- LRRFIP1 (LRR binding FLII interacting protein 1)
- HLA-A (major histocompatibility complex, class I, A)
- C3 (complement C3)
- ATP2B1 (ATPase plasma membrane Ca2+ transporting 1)
- VIM (vimentin)
- EDIL3 (EGF like and discoidin domains 3)
- NR3C1 (nuclear receptor subfamily 3 group C member 1)
- SFTPA2 (surfactant protein A2)
- GPC6 (glypican 6)
- UBC (ubiquitin C)
- BRD2 (bromodomain containing 2)
- EIF1 (eukaryotic translation initiation factor 1)
- GBE1 (1,4-alpha-glucan branching enzyme 1)
- STC1 (stanniocalcin 1)
- RPS2 (ribosomal protein S2)
- SRRM2 (serine/arginine repetitive matrix 2)
- PPP1R15A (protein phosphatase 1 regulatory subunit 15A)
- IGFN1 (immunoglobulin like and fibronectin type III domain containing 1)
- SDC4 (syndecan 4)
- RPS6 (ribosomal protein S6)
- HIVEP2 (HIVEP zinc finger 2)
- ANKRD1 (ankyrin repeat domain 1)
- HSPD1 (heat shock protein family D (Hsp60) member 1)
- BNIP3 (BCL2 interacting protein 3)
- STAT1 (signal transducer and activator of transcription 1)
- IGFBP7 (insulin like growth factor binding protein 7)
- FNIP1 (folliculin interacting protein 1)
- CENPF (centromere protein F)
- RPL27 (ribosomal protein L27)
- RPS3 (ribosomal protein S3)
- CDK19 (cyclin dependent kinase 19)
- RPL21 (ribosomal protein L21)
- DSCAM (DS cell adhesion molecule)
- FBXO32 (F-box protein 32)
- OSBPL8 (oxysterol binding protein like 8)
- TNIP1 (TNFAIP3 interacting protein 1)
- CALD1 (caldesmon 1)
- RPS4X (ribosomal protein S4 X-linked)
- SLC38A1 (solute carrier family 38 member 1)
- PLPP6 (phospholipid phosphatase 6)
- PFKFB3 (6-phosphofructo-2-kinase/fructose-2,6-biphosphatase 3)
- XRN1 (5'-3' exoribonuclease 1)
- PRKCSH (PRKCSH beta subunit of glucosidase II)
- POLR2A (RNA polymerase II subunit A)
- AKAP9 (A-kinase anchoring protein 9)
- APP (amyloid beta precursor protein)
- ITPR3 (inositol 1,4,5-trisphosphate receptor type 3)
- PLSCR1 (phospholipid scramblase 1)
- APLP2 (amyloid beta precursor like protein 2)
- ATXN1 (ataxin 1)
- BASP1 (brain abundant membrane attached signal protein 1)
- CEP250 (centrosomal protein 250)
- FLOT1 (flotillin 1)
- SUPT6H (SPT6 homolog, histone chaperone and transcription elongation factor)
- FRMD5 (FERM domain containing 5)
- KDM2A (lysine demethylase 2A)
- OSMR (oncostatin M receptor)
- IFIT3 (interferon induced protein with tetratricopeptide repeats 3)
- RPL3 (ribosomal protein L3)
- RPL26 (ribosomal protein L26)
- NPC1 (NPC intracellular cholesterol transporter 1)
- SLC39A11 (solute carrier family 39 member 11)
- DUSP5 (dual specificity phosphatase 5)
- FOXP1 (forkhead box P1)
- SPSB1 (splA/ryanodine receptor domain and SOCS box containing 1)
- TM9SF4 (transmembrane 9 superfamily member 4)
- BICC1 (BicC family RNA binding protein 1)
- SON (SON DNA and RNA binding protein)

Decreased expression (100):
- FRMD4A (FERM domain containing 4A)
- HSPA5 (heat shock protein family A (Hsp70) member 5)
- IER3 (immediate early response 3)
- IQCJ-SCHIP1 (IQCJ-SCHIP1 readthrough)
- RPS24 (ribosomal protein S24)
- HSP90B1 (heat shock protein 90 beta family member 1)
- IGFBP3 (insulin like growth factor binding protein 3)
- ERO1A (endoplasmic reticulum oxidoreductase 1 alpha)
- KDM3A (lysine demethylase 3A)
- COL6A3 (collagen type VI alpha 3 chain)
- PGK1 (phosphoglycerate kinase 1)
- GNAS (GNAS complex locus)
- KCNMA1 (potassium calcium-activated channel subfamily M alpha 1)
- GLIS3 (GLIS family zinc finger 3)
- TMSB10 (thymosin beta 10)
- PTMA (prothymosin alpha)
- CANX (calnexin)
- P4HA2 (prolyl 4-hydroxylase subunit alpha 2)
- SFRP1 (secreted frizzled related protein 1)
- GAPDH (glyceraldehyde-3-phosphate dehydrogenase)
- ZFAND3 (zinc finger AN1-type containing 3)
- HELZ (helicase with zinc finger)
- HMGA2 (high mobility group AT-hook 2)
- TPT1 (tumor protein, translationally-controlled 1)
- WSB1 (WD repeat and SOCS box containing 1)
- FN1 (fibronectin 1)
- RBM39 (RNA binding motif protein 39)
- CALR (calreticulin)
- COL5A1 (collagen type V alpha 1 chain)
- QKI (QKI, KH domain containing RNA binding)
- CDH13 (cadherin 13)
- TFG (trafficking from ER to golgi regulator)
- HNRNPU (heterogeneous nuclear ribonucleoprotein U)
- CADM1 (cell adhesion molecule 1)
- INTS6 (integrator complex subunit 6)
- NHS (NHS actin remodeling regulator)
- PDE10A (phosphodiesterase 10A)
- SCD (stearoyl-CoA desaturase)
- TRIO (trio Rho guanine nucleotide exchange factor)
- RAB1A (RAB1A, member RAS oncogene family)
- SLC8A1 (solute carrier family 8 member A1)
- TMEM123 (transmembrane protein 123)
- TMEM263 (transmembrane protein 263)
- AHNAK (AHNAK nucleoprotein)
- ACSL4 (acyl-CoA synthetase long chain family member 4)
- NPEPPS (aminopeptidase puromycin sensitive)
- RAI14 (retinoic acid induced 14)
- MORF4L2 (mortality factor 4 like 2)
- MARCHF6 (membrane associated ring-CH-type finger 6)
- RPL35A (ribosomal protein L35a)
- ATP13A3 (ATPase 13A3)
- RYBP (RING1 and YY1 binding protein)
- ZNF207 (zinc finger protein 207)
- SLC25A36 (solute carrier family 25 member 36)
- LMAN1 (lectin, mannose binding 1)
- SMURF2 (SMAD specific E3 ubiquitin protein ligase 2)
- TMSB4X (thymosin beta 4 X-linked)
- NAV1 (neuron navigator 1)
- IARS1 (isoleucyl-tRNA synthetase 1)
- GFPT1 (glutamine--fructose-6-phosphate transaminase 1)
- DLG1 (discs large MAGUK scaffold protein 1)
- PFKFB4 (6-phosphofructo-2-kinase/fructose-2,6-biphosphatase 4)
- AFF3 (ALF transcription elongation factor 3)
- TKT (transketolase)
- ABHD12 (abhydrolase domain containing 12, lysophospholipase)
- PJA2 (praja ring finger ubiquitin ligase 2)
- SDK1 (sidekick cell adhesion molecule 1)
- DTNA (dystrobrevin alpha)
- NRN1 (neuritin 1)
- SLC35F3 (solute carrier family 35 member F3)
- ANXA2 (annexin A2)
- CLINT1 (clathrin interactor 1)
- TUBB (tubulin beta class I)
- FUS (FUS DNA/RNA binding protein)
- EFNA5 (ephrin A5)
- AGAP1 (ArfGAP with GTPase domain, ankyrin repeat and PH domain 1)
- FAM162A (family with sequence similarity 162 member A)
- PTPRJ (protein tyrosine phosphatase receptor type J)
- USP3 (ubiquitin specific peptidase 3)
- RBPJ (recombination signal binding protein for immunoglobulin kappa J region)
- MAP4 (microtubule associated protein 4)
- TTC3 (tetratricopeptide repeat domain 3)
- ADAM12 (ADAM metallopeptidase domain 12)
- TANC2 (tetratricopeptide repeat, ankyrin repeat and coiled-coil containing 2)
- GLIPR1 (GLI pathogenesis related 1)
- CUL3 (cullin 3)
- KDM5B (lysine demethylase 5B)
- EPS8 (EGFR pathway substrate 8, signaling adaptor)
- ARF1 (ARF GTPase 1)
- SEMA3A (semaphorin 3A)
- THBS2 (thrombospondin 2)
- CUL4B (cullin 4B)
- PRRC1 (proline rich coiled-coil 1)
- CAVIN1 (caveolae associated protein 1)
- NCKAP5 (NCK associated protein 5)
- ELL2 (elongation factor for RNA polymerase II 2)
- FRMPD4 (FERM and PDZ domain containing 4)
- SEC24D (SEC24 homolog D, COPII component)
- MARCKS (myristoylated alanine rich protein kinase C substrate)
- TSC22D2 (TSC22 domain family member 2)
